Thioguanine-12 mg/kg in Corn Oil-Rat-Liver-5d
Rattus norvegicus, Enrichr library DrugMatrix

Set type: genes differentially expressed in rat or human cells and tissues after a compound
Resource: https://ntp.niehs.nih.gov/drugmatrix/

Up-regulated or higher (310):
HSD3B, Tnfrsf9, Atp5mc3, Sephs2, Yrdc, Tmed7, Hsbp1, Slc22a1, Slc40a1, Cib1, Nipsnap1, Micos10, Cdh1, Npc2, Smim14, Tmem14c, Lamtor2, Tm4sf4, Luc7l2, Rbis, Pxmp2, Adamtsl4, Mrpl41, Eef1b2, Rab5if,
Uqcrh, Ppp1ca, Serpina3n, Ufsp2, Fahd2a, Egln1, Jade1, Akr1d1, Mbl1, Ccl6, LOC690768, Cmc1, Tm9sf2, Mrps12, Osgin1, Ssna1, Atp5mc1, Rpl39, Afg3l2, Eci3, Lamp1, Arf5, Mat1a, Gnmt, Rnf130,
Lgals3, Fasn, Decr1, Cox7a2l, Tff3, Osbpl9, Creld2, Cavin3, Glul, Cd302, Churc1, Tgm2, Chpt1, Sub1, Commd8, Pttg1ip, Cd63, Kdelr2, Aif1, Acsl4, Lcat, Uba2, Agt, Dgat2, Emc3,
Uox, Akt1, Hsd17b10, Psmb3, Nit1, Nr0b2, Trir, Asic3, Etfb, Fxyd2, Mtx2, Macrod1, Ahcy, Cstb, Col4a1, Nit2, Apoa2, Srm, Fgb, LOC679725, Tyrobp, Ldhal1, Slc37a4, Psme4, Cp,
Baat, Eif4a1, G0s2, Selenop, Selenoh, Vmp1, Prelid1, Bri3, Vdac3, Reep6, Gnb1, Cisd1, Pon2, Plac8, Hnrnpk, Acy1, Stat3, Hsd17b6, Havcr1, Cyb5a, Aadat, Serpina11, Nrbp2, Pcolce, Ndufv2,
Tpt1, Fam111a, Cyp1a2, Serpina10, Pgam1, Pemt, Cycs, Prkar2a, Gsta3, Carhsp1, Cd3d, Rps10, Rpl6, Park7, Acox2, Ppp2ca, Isyna1, Psmb7, Prxl2b, Aldh6a1, Cyp2c6, Ldha, Tarbp2, Ostf1, Hspa8,
Hspe1, Itpa, Ftcd, Cd14, As3mt, Bpnt1, Ndufb5, Atp5f1d, Rps8, Mal2, Pex5, Cyp2c22, Nudt4, Itih4, Pacc1, Farsb, Hprt1, Fmo5, Atp1b1, Ndufs7, Cdv3l1, Sds, Atp5mf, Tmem38b, Jagn1,
Sar1b, Rps3a, Timm10, Mgst1, Rnf139, Tpsb2, Trappc13, Ndufb7, Grpel1, Akr1a1, Gpnmb, Adtrp, Anp32a, Lcn2, C4bpa, Mat2b, Atp6v0b, Plpp2, Sult1a1, Use1, Cmpk1, Bsg, Cdc50a, Ankrd13c, Selenow,
Ctsl, Pcsk6, Nqo1, Ppcs, Rpsa, Sult2a1, Rab17, Trappc6a, Rpl23, Apoa1, Ndufb11, Degs1, Fuca1, Eif3h, Rpl18, Rbbp7, C1qbp, Amfr, Cops9, Atp5f1a, Itih3, Rnasek, Lsr, Rab24, Nme2,
Gbe1, Tgoln2, Clp1, Cltrn, Kgd4, Glyatl2, Timm8a1, Vtn, Tfrc, Shfl, Psma6, Furin, Retreg1, Pold4, Snw1, Ubl3, Gchfr, Rps17, Pnpla2, Plau, Snx3, Ndufs2, Psmd6, Bzw1, Mfsd2a,
Hexa, Ndufb8, F10, Derl1, Ethe1, Fabp2, Ppa1, Msrb1, Prodh1, Gabarap, Rab29, Thap3, F5, Ndufa3, Txn1, Tbca, Manf, Shmt2, Cox7b, Gdi2, Apoc1, Eif5, Immt, Gpx3, Cideb,
Rab11a, Serping1, Lyz2, Acsm2, Orm1, Pgap6, Arl8b, A2m, Ninj1, Rps20, Stradb, Rps6, Cyp3a9, Mtch2, Ddx27, Pck1, Zfand6, Vegfa, Ndufa5, Upb1, Cyp3a23-3a1, Stard10, Scp2, Armc10, Cdo1,
Ipo7, Serp1, Sod2, Xylb, Nupr1, RT1-Da, Vrk3, Fetub, Wsb2, Agpat2

Down-regulated or lower (290):
Aadac, Abcc2, Abcc6, Acaa1b, Acaa2, Acadl, Acadm, Acat1, Acox1, Acsl1, Acss2, Adh1c, Adipor2, Adora3, Adra2b, Akap4, Akr1c14, Akr7a3, Alad, Alas2, Alb, Aldh3a2, Amacr, Anpep, Apcs,
Apoa5, Apoe, Asgr2, Atf3, Atp5mc2, Avpr1a, Azgp1, Bach1, Banf1, Bkgd, Btg2, C17h6orf62-ps1, C18h18orf32, C3, C4bpb, C5l1, C9, Ca3, Calm2, Canx, Capn15, Ccdc80, Ccs, Cd1d1, Cd36,
Cdip1, Cebpa, Cela1, Ces1c, Ces1e, Cfi, Cib2, Cldn3, Clec4f, Clpx, Comt, Copz1, Cpa1, Cpn1, Cpq, Cpt1a, Crem, Crot, Csad, Csrp1, Cth, Ctsc, Ctsf, Ctsh, Cxcl12,
Cyp2a2, Cyp2c11, Cyp2e1, Cyp3a18, Cyp4f6, Cyp51, Cyp7a1, Dapk1, Ddc, Ddx6, Depp1, Dhrs3, Dhtkd1, Dio1, Dnajc3, Dnase1l3, Dram2, Dstn, Dusp2, Dynlt3, Ebp, Echdc1, Echs1, Egfr, Ehhadh,
Ei24, Enpp1, Enpp2, Ephx1, Ephx2, Erlin1, Erp29, Faap24, Fabp1, Fabp7, Fads1, Fads2, Fah, Fbxw5, Fcna, Fdft1, Fmo1, Fmo3, Fth1, G6pc1, Gadd45a, Gamt, Gars1, Gc, Gckr,
Gclm, Gjb1, Gk, Glod5, Grhpr, Gsta2, Gstm1, Gstt3, Gucy1b2, H1f0, Hacd2, Hacl1, Hadh, Hal, Hao2, Hectd1, Hibadh, Hmga2, Hmgcr, Hmgcs1, Hoga1, Hp, Hrg, Hsd17b2, Ibsp,
Icam1, Id2, Idi1, Ier2, Igfbp3, Il33, Inhbe, Insig2, Irf7, Isca2, Ivns1abp, Khk, Pnp, Lhpp, Lipc, Lman1, LOC100125365, LOC120101643, LOC302085, Maob, Map2k5, Me1, Med1, Mmp2, Mpc1,
Mrpl15, Mrpl9, Mrps23, Msmo1, Mtarc1, Mvd, Mvk, Myh9, Napa, Nfe2l2, Nipsnap3a, Nlgn2, Nptxr, Nr1h4, Nrep, Nsdhl, Nt5e, Oas1k, Otc, P4hb, Pabir1, Papss2, Pdia3, Pdia4, Pecr,
Pgk1, Pgrmc1, Pgrmc2, Pigr, Pklr, Plaat3, Plg, Plk2, Plpp3, Pmvk, Polr2i, Pon1, Popdc2, Ppp4r3a, Prdx1, Prlr, Prodh2, Prph, Psma5, Psmd4, Psme1, Psmg1, Ptgr1, Pts, Rack1,
Rarres2, Rbp1, Rdh11, RGD1561181, RGD1564906, RGD1565157, Rida, Rnase4, Rpl10, Rpl10a, Rpl12, Rpl29, Rps11, Rps15, Sc5d, Sccpdh, Sdf4, Sdhb, Serpina3c, Serpina3m, Serpina7, Serpind1, Sert1, Sigmar1, Slc10a1,
Slc19a2, Slc22a7, Slc25a20, Slc25a25, Slc27a2, Slc38a2, Slc38a3, Slc46a1, Slc7a9, Slco1a1, Smad5, Smpd1, Sparc, Sptbn1, Srd5a1, Srsf5, Ssr2, St3gal6, Stac3, Stmn1, Stmp1, SULT1C1, Tacr1, Tbce, Timm13,
Tmbim6, Tmed10, Tmed2, Tmem176a, Tmem97, Tmpo, Tsc22d1, Tst, Tubb4b, Ugp2, UGT1A6, Ugt2b15, Uso1, Usp18, Znrf1
